Organism: Homo sapiens
Source: Enrichr library LINCS L1000 Chem Pert
Set type: genes differentially expressed after treatment with a drug or compound
Resource: https://clue.io/

Up-regulated or higher (37):
- ADIRF (adipogenesis regulatory factor)
- AHNAK (AHNAK nucleoprotein)
- AQP1 (aquaporin 1 (Colton blood group))
- ARHGAP29 (Rho GTPase activating protein 29)
- CAV2 (caveolin 2)
- CD93 (CD93 molecule)
- DHRS2 (dehydrogenase/reductase 2)
- DKK3 (dickkopf Wnt signaling pathway inhibitor 3)
- EMP1 (epithelial membrane protein 1)
- FAM107A (family with sequence similarity 107 member A)
- HBB (hemoglobin subunit beta)
- IGFBP2 (insulin like growth factor binding protein 2)
- IGFBP7 (insulin like growth factor binding protein 7)
- KCTD12 (potassium channel tetramerization domain containing 12)
- KLF4 (KLF transcription factor 4)
- KRT18 (keratin 18)
- LGALS3 (galectin 3)
- LOC100505650
- LRRC17 (leucine rich repeat containing 17)
- MAGEA3 (MAGE family member A3)
- MAGEA6 (MAGE family member A6)
- MGP (matrix Gla protein)
- NR2F2 (nuclear receptor subfamily 2 group F member 2)
- PEG3 (paternally expressed 3)
- PPP1R3C (protein phosphatase 1 regulatory subunit 3C)
- PRAME (PRAME nuclear receptor transcriptional regulator)
- PRSS21 (serine protease 21)
- PTCH1 (patched 1)
- QPCT (glutaminyl-peptide cyclotransferase)
- RNASET2 (ribonuclease T2)
- RPS6KA2 (ribosomal protein S6 kinase A2)
- S100A10 (S100 calcium binding protein A10)
- SDC2 (syndecan 2)
- SPON1 (spondin 1)
- SPP1 (secreted phosphoprotein 1)
- THBD (thrombomodulin)
- VCAN (versican)

Down-regulated or lower (30):
G0S2, RCAN2, COL6A2, ENPP2, PI3, TPM4, CEACAM5, CALML5, ABCC4, NR4A3, KRT20, TLK2, CDC42, ENC1, MAP7, WSB1, CST1, DUSP1, ITPR1, CEACAM6, PCK1, H1-2, S100A7, NR4A2, PDE4B,
GREM1, SLC2A3, SLC12A2, MMP3, ADH5

Gene list: LJP009 A375 24H-serdemetan-1.11
